Ouabain-144 mg/kg in CMC-Rat-Heart-5d
Rattus norvegicus, Enrichr library DrugMatrix

Set type: genes differentially expressed in rat or human cells and tissues after a compound
Resource: https://ntp.niehs.nih.gov/drugmatrix/

Up-regulated or higher (312):
Abra, Acadm, Ackr3, Acsl1, Acta2, Adamts1, Adora3, Auh, Ak3, Akap17a, Alb, Anxa1, Anxa5, Apoa1, Apoa2, Apoc1, Apoe, Araf, Atad1, Atf3, Atp5f1c, Atp5f1d, Atp5pb, Atp6v1c1, Baat,
Bola3, Bsdc1, Btg2, C18h18orf32, Ca3, Capn15, Cav1, Cavin1, Ccl2, Ccn2, Ccnd2, Ccng1, Cd36, Cd48, Cd74, Chchd3, Chpt1, Chst10, Cisd3, Ckm, Clu, Col4a1, Col4a5, Col6a1, Col6a3,
Cops9, Copz2, Cox17, Cox5a, Cox6a2, Cox8b, Cryab, Csrp1, Csrp3, Cxcl1, Cxcl12, Cyb5b, Cycs, Cyp2c6, Cyp2e1, Cyp3a18, Dcxr, Decr1, Dek, Depp1, Dhrs7c, Dot1l, Dstn, Dusp3, Dusp8,
Eci3, Egr1, Eif2s2, Eif3a, Eif5, Enc1, Fabp1, Fabp4, Fermt2, Fh, Fkbp1a, Fmc1, Fos, G0s2, Gatad2b, Gbe1, Gc, Gclc, Gclm, Gdi2, Gfm1, Ghdc, Gipc2, Glod5, Gspt1,
Gsta2, H1f0, Hao2, Hdac5, Higd2a, Hikeshi, Hltf, Hmga2, Hopx, Hp, Hrg, Hsbp1, HSD3B, Hspa8, Hspb8, Hspe1, Ibsp, Id1, Id3, Idh3g, Ier2, Ifrd1, Igfbp3, Inhbe, Irf2bpl,
Itih3, Jtb, Jun, Junb, Kcna2, Kcnt1, Kdelr1, Kgd4, Klf4, Klf6, Ldaf1, Lix1l, Lmcd1, LOC120102456, Lrpprc, Lyz2, Macrod1, Mag, Manf, Map2k5, Marcksl1, Mcee, Med1, Mfn1, Mgp,
Micos10, Mif, Mlip, Mrfap1, Mrpl15, Mrpl18, Mrps14, Mrps23, Mrps35, Mtch2, Myadm, Mybpc3, Myl3, Mylk3, Nap1l4, Ndufa10l1, Ndufa5, Ndufaf8, Ndufb7, Ndufb8, Ndufs7, Nedd4, Nexn, Nipsnap1, Nit1,
Nit2, Nnt, Npm1, Nrep, Nudt3, Nudt7, Odc1, Osgin1, P4hb, Pabir1, Pah, Papolb, Pcca, Pck1, Pde4b, Pdia3, Pdk1, Pdk4, Pdlim3, Pecr, Penk, Per1, Perp, Pgk1, Phlda1,
Pklr, Pkp2, Plaa, Plin3, Pln, Podxl, Pon1, Popdc2, Ppif, Ppm1f, Ppp1cc, Ppp2ca, Prap1, Prdx1, Psma1, Psma5, Psmb3, Psmb4, Psmc4, Psmd11, Psmd2, Pxdn, Qki, Rab11a, Rab11b,
Rab29, Rad23b, Rangrf, Rarres2, Reg3g, RGD1561181, Rgs2, Rgs4, Rgs5, Rheb, Rhobtb2, Rpl10, Rpl32, Rps11, Rps15, Rras2, RT1-Da, Rtl8a, S100g, Samm50, Schip1, Scp2, Sdhd, Septin2, Serf2,
Serpina3c, Serpina3n, Sert1, Sgcb, Sik1, Slc25a20, Slc25a3, Slc35f5, Slc38a2, Slc4a1ap, Smad5, Smim7, Snapin, Sparcl1, Spop, Spp2, Srgn, Srsf5, Stk10, Sult1e1, Swi5, Tacr1, Tagln2, Tcea3, Tceal8,
Tceal9, Tff3, Tfg, Timm10, Timm8a1, Tln1, Tmed2, Tmem126a, Tmem14c, Tmem41a, Tmem82, Tmod1, Tnfrsf12a, Tomm22, Tpm1, Tpm4, Trak2, Trappc2, Trim63, Tubb4b, Txndc12, Txnip, Ube2b, Ube2j2, Ugp2,
Uqcc1, Use1, Uso1, Vdac2, Vdac3, Vegfa, Vps29, Vps51, Vtn, Xirp1, Ybx1, Zfp36

Down-regulated or lower (288):
Cavin3, Sec31a, Ldhb, Ltbp4, Ppp1cb, Ppp1r3c, Uqcrh, Efnb3, Serbp1, Myh11, Tmem256, Selenop, Tle5, Clns1a, Usp28, Mpnd, Prex1, Mypn, Nfib, Ube2g2, Cops6, Rpl39, Spink8, Ivns1abp, Pgm2,
Ccni, Inpp5a, Rpl6, Nedd8, Cisd1, Sugp2, Hspb6, Zfp644, Igfbp6, Anapc5, Cpt1b, Ccdc141, Hcfc1r1, Calm3, Cpt1a, Ddi2, Ctsf, Egln1, Arid2, Slc4a3, Akr1a1, Ndufs2, Afg3l2, Nme2, Itm2c,
Rnf114, Sorbs2, Mbd3, Sar1b, Rpl23, Cox10, Fth1, Cox7b, Itga7, Eif4ebp1, Plcd1, Anp32e, Snx33, Smap2, Cdv3l1, Cggbp1, Psma6, Man2c1, Rere, Ubl3, Rps19, Stx17, Tspan3, Stat3, Tcp1,
LOC120101643, Timm13, Osbpl9, Dkk3, Rps8, Ehd4, Cand2, Mrps5, Esd, Baiap2, Ndufb5, Tmem147, Emc10, LOC690109, Rcan2, Dynll1, Slc25a4, Wsb2, Mmrn2, Fundc1, Rpl12, Pdp1, Phb2, Tpt1, RGD1564906,
Rbpms, Pitpnb, Nfe2l1, Marchf6, Rps3a, Alas2, Ldha, Dcn, Park7, Ctnnal1, Csde1, Eif2b4, Atp5mc2, Mfap5, Lage3, Mknk1, Bpnt1, Ncln, Obscn, Cs, Mpc1, Tsen34, Babam2, Arl2bp, Akt2,
Ivd, Psme1, Rela, Rxrg, Ucp2, Psme4, Cdk19, Glul, Bles03, Nudt4, Rnf7, Acaa2, Med25, Dnpep, Tmcc2, Pcsk6, Nptxr, Maged2, Suclg1, Sorbs1, Eln, Sln, Hadh, Prkag1, Rbbp7,
Kcnk3, Bacc1, Ccdc80, Rrad, Ttc1, Ifit1, Mrps7, Rps17, Trim72, Fitm1, Pdlim1, Prodh1, Mrpl16, Ldb3, Ankrd10, Slc16a1, Acads, Ramp2, Sptbn1, Sdcbp, Ndufb11, Hnrnpm, Bzw2, Pacc1, Sdhb,
Napa, Psmb7, Bckdhb, Tns1, Ndrg4, Itgb1bp2, Trim35, Phospho1, Rps10, Arl6ip5, Ncdn, Sf3b2, Nme1, Gpcpd1, Pan3, Hrc, Pacsin2, Gpc1, Urod, Doc2g, Strap, Tnnt2, Acta1, Clcn1, Arl8b,
Tgm2, Lamp1, Lmod2, Prkar1a, Irf7, Atp5f1a, Slc30a9, Lamb2, Clic4, Mbtps1, Ubr5, Nlgn2, Wdr83os, Btbd1, Fbxo9, Rnf10, Tagln, Clic2, Wdr13, Iqsec2, Mrpl28, Usp5, Amfr, Rack1, Sh3bgr,
Inha, Dab2ip, Alas1, Btf3, Hhatl, Ppp1r18, Ywhah, Dusp7, Rpsa, Pfdn5, Rhot1, Uqcrc2, Mmp15, Tmem38a, Pgam1, Fbxw5, Adam15, Agl, Kat2b, Ntmt1, Pnrc2, Mfge8, Gpx3, Adprhl1, Hk1,
Mrps9, Vim, Dync1li2, Plekhf1, Tprg1l, Mxd4, Acat1, Cxxc5, Kmt2b, Cavin2, Plcg1, Hadhb, Clpx, Pmp22, Tfrc, Nek9, Sesn1, Sub1, Echs1, Rps20, Mfn2, Aldh3a2, Ankmy2, Gadd45gip1, Larp7,
Lamtor2, Pyroxd2, Ap2m1, Rbis, Pmvk, Cfap20, Ddc, Trappc6a, Rdh10, Oas1k, Xpo7, Mrps30, Tpd52l1
